TMEM97
Homo sapiens, Harmonizome dataset CM4AI KOLF21J CRISPRi Gene Perturbation Atlas

transmembrane protein 97. TMEM97 is a conserved integral membrane protein that plays a role in controlling cellular cholesterol levels (Bartz et al., 2009 [PubMed 19583955]).[supplied by OMIM, Aug 2009] (NCBI Entrez Gene Database, 27346)

Set type: gene perturbation
Association: gene-gene perturbation associations by differential expression of gene A following perturbation of gene B
Measurement: gene expression by RNA-seq

Increased expression (202):
MAGEB2, FGF21, DUXA, SLC46A3, CELF6, IL22RA1, BTC, PDYN, SLC35G3, CD96, HRH4, GJA3, STAR, KLHL33, TBX20, SCARA5, NTRK2, PLVAP, HABP2, CFHR1, TM4SF1, TNFSF15, MYBPC1, TDRD9, C9orf152,
MS4A15, TMEM217, ATOH8, HLA-DPA1, GRP, LDHC, GNAT3, C3orf22, NOTUM, OR2AG2, LYVE1, LRG1, GPR26, ADAD1, SP7, ANKRD34A, CXCL1, LOC105378220, OR9H1, POU2AF2, CLEC20A, TMEM273, CFAP157, MINAR2, CCDC198,
LORICRIN, GASK1B, H3C14, H3-7, SRARP, CIMIP2B, SPMIP11, DPEP2NB, DAAM2-AS1, CPNE8-AS1, DUSP13B, DEFB109B, CIMAP1D, CCN3, VSIR, SELP, S100G, INSRR, OR2L2, CREB3L3, GZMM, BHLHA9, MSX2, CLIP4, C15orf62,
KCND3, MIOX, ELFN2, AVPR1B, DUSP8, KRT86, IQCF2, IFIT1B, TREX2, BDKRB1, MAG, CLDN34, C2CD4A, CLCA2, PCDHGA4, CCNO, TEX35, TGM7, SLX1A, PPP1R3A, PCDHGA7, TMEM134, DMRTB1, SEC14L3, DRD2,
TBXA2R, POTEI, CXCR2, A3GALT2, KLF1, ADAM7, PMP2, CLPS, CALHM3, ALOX5AP, HAVCR1, CROCC2, FIBIN, NUTM2A, TEKT3, PPP1R14C, BTBD16, OTOP2, ZIM2, CCNI2, SLA, TYR, HPGDS, GJB6, LMX1B,
SPAG6, TTC24, GCNT7, CYS1, GRM6, PLA1A, FBXO40, ASTL, PRR35, ICAM2, CD226, GHRH, MNX1, ISLR2, B4GALNT1, OR51A4, OR14J1, LVRN, ZNG1F, NPIPB2, CACNB4, CLCN1, RNASE1, LGR6, C4orf50,
SLC10A4, DKK3, SRD5A3, SLC38A10, IL17RA, ADSS2, GABRA3, CASP8AP2, LURAP1L, PPM1E, VIPR2, ORMDL2, AARS2, SPAG17, TGS1, PODXL, RWDD2B, SMDT1, CSNK2A3, ST6GAL2, CCDC184, APBB3, PTGS1, ANKRD65, PLXNB1,
SHISA3, DDX19A, MTG1, DPP7, CPE, SKAP1, PI15, VPS35, MED25, CHORDC1, DHX35, AK5, MTHFD2L, FRMD4B, SCG3, AMZ2, MRPS14, GRB7, GGH, IDH3B, PTPN4, DDB2, RPL13A, GATM, MDK,
TAP2, SNRNP27

Decreased expression (110):
- MYO1A (myosin IA)
- BIN2 (bridging integrator 2)
- COL20A1 (collagen type XX alpha 1 chain)
- DEFB134 (defensin beta 134)
- LOC390937
- TMEM229A (transmembrane protein 229A)
- PCDHB13 (protocadherin beta 13)
- IFIH1 (interferon induced with helicase C domain 1)
- SPATA32 (spermatogenesis associated 32)
- LDHAL6A (lactate dehydrogenase A like 6A)
- RP1L1 (RP1 like 1)
- ATXN2 (ataxin 2)
- FAM90A1 (family with sequence similarity 90 member A1)
- GNRH1 (gonadotropin releasing hormone 1)
- ST8SIA4 (ST8 alpha-N-acetyl-neuraminide alpha-2,8-sialyltransferase 4)
- LGR5 (leucine rich repeat containing G protein-coupled receptor 5)
- PODN (podocan)
- SNAI2 (snail family transcriptional repressor 2)
- SLC28A2 (solute carrier family 28 member 2)
- TWIST1 (twist family bHLH transcription factor 1)
- KCNIP3 (potassium voltage-gated channel interacting protein 3)
- GUCY2F (guanylate cyclase 2F, retinal)
- NBPF8 (NBPF member 8)
- SLC2A7 (solute carrier family 2 member 7)
- RBM44 (RNA binding motif protein 44)
- ATP10B (ATPase phospholipid transporting 10B (putative))
- LDB3 (LIM domain binding 3)
- NECTIN4 (nectin cell adhesion molecule 4)
- IGSF10 (immunoglobulin superfamily member 10)
- GFY (golgi associated olfactory signaling regulator)
- JAML (junction adhesion molecule like)
- CFAP276 (cilia and flagella associated protein 276)
- LOC124902436 (talanin)
- ITGAM (integrin subunit alpha M)
- REP15 (RAB15 effector protein)
- NT5DC4 (5'-nucleotidase domain containing 4)
- TPPP3 (tubulin polymerization promoting protein family member 3)
- ZNF365 (zinc finger protein 365)
- EBF2 (EBF transcription factor 2)
- ABCG8 (ATP binding cassette subfamily G member 8)
- ABHD15 (abhydrolase domain containing 15)
- CDKL4 (cyclin dependent kinase like 4)
- LEKR1 (leucine, glutamate and lysine rich 1)
- SLC22A24 (solute carrier family 22 member 24)
- KLK7 (kallikrein related peptidase 7)
- SPATA9 (spermatogenesis associated 9)
- CHST5 (carbohydrate sulfotransferase 5)
- ECEL1 (endothelin converting enzyme like 1)
- DHFR2 (dihydrofolate reductase 2)
- NAP1L5 (nucleosome assembly protein 1 like 5)
- USP20 (ubiquitin specific peptidase 20)
- MFSD2A (MFSD2 lysolipid transporter A, lysophospholipid)
- BCO2 (beta-carotene oxygenase 2)
- NEK9 (NIMA related kinase 9)
- HTATSF1 (HIV-1 Tat specific factor 1)
- NHSL2 (NHS like 2)
- LAMA4 (laminin subunit alpha 4)
- NDUFS1 (NADH:ubiquinone oxidoreductase core subunit S1)
- TARBP2 (TARBP2 subunit of RISC loading complex)
- HIVEP3 (HIVEP zinc finger 3)
- KCNQ5 (potassium voltage-gated channel subfamily Q member 5)
- ADGRD1 (adhesion G protein-coupled receptor D1)
- KATNIP (katanin interacting protein)
- EIF4H (eukaryotic translation initiation factor 4H)
- OR3A2 (olfactory receptor family 3 subfamily A member 2)
- SNX7 (sorting nexin 7)
- SOS2 (SOS Ras/Rho guanine nucleotide exchange factor 2)
- NELFB (negative elongation factor complex member B)
- CIB1 (calcium and integrin binding 1)
- TMEM97 (transmembrane protein 97)
- SH3BP5 (SH3 domain binding protein 5)
- SV2C (synaptic vesicle glycoprotein 2C)
- ZNF319 (zinc finger protein 319)
- GPNMB (glycoprotein nmb)
- H2BC10 (H2B clustered histone 10)
- DUSP10 (dual specificity phosphatase 10)
- CHL1 (cell adhesion molecule L1 like)
- MORF4L2 (mortality factor 4 like 2)
- BOK (BCL2 family apoptosis regulator BOK)
- CHRNE (cholinergic receptor nicotinic epsilon subunit)
- STXBP1 (syntaxin binding protein 1)
- RBM19 (RNA binding motif protein 19)
- MTERF1 (mitochondrial transcription termination factor 1)
- LRRTM4 (leucine rich repeat transmembrane neuronal 4)
- MAGEF1 (MAGE family member F1)
- TRIR (telomerase RNA component interacting RNase)
- TELO2 (telomere maintenance 2)
- COG8 (component of oligomeric golgi complex 8)
- SLC2A14 (solute carrier family 2 member 14)
- ARRB1 (arrestin beta 1)
- SP140L (SP140 like nuclear body protein)
- DNAH12 (dynein axonemal heavy chain 12)
- CNDP2 (carnosine dipeptidase 2)
- DOCK1 (dedicator of cytokinesis 1)
- TMEM214 (transmembrane protein 214)
- COX11 (cytochrome c oxidase copper chaperone COX11)
- ZNF714 (zinc finger protein 714)
- CACNB1 (calcium voltage-gated channel auxiliary subunit beta 1)
- POLB (DNA polymerase beta)
- R3HCC1L (R3H domain and coiled-coil containing 1 like)
- MAP3K5 (mitogen-activated protein kinase kinase kinase 5)
- ZBTB3 (zinc finger and BTB domain containing 3)
- SKA3 (spindle and kinetochore associated complex subunit 3)
- RFX1 (regulatory factor X1)
- ATP5F1B (ATP synthase F1 subunit beta)
- TLK1 (tousled like kinase 1)
- DHRS1 (dehydrogenase/reductase 1)
- LASP1NB (LASP1 neighbor)
- SULT6B1 (sulfotransferase family 6B member 1)
- SLC44A4 (solute carrier family 44 member 4)
